Gene set: Perturb_8472_Mut|KD_IDH1_SRP099826
Species: Homo sapiens
Database: Harmonizome dataset PerturbAtlas Signatures of Differentially Expressed Genes for Gene Perturbations
Description: Mut. KD perturbation targeting IDH1 in hESC derived NSCs cell line (Study accession: SRP099826) (PerturbAtlas)
Set type: gene perturbation
Association: gene-gene perturbation associations by differential expression of gene A following perturbation of gene B
Measurement: gene expression by RNA-seq

Increased expression (23):
PLD4, FSIP1, GNGT1, CACNG5, PCSK7, SZT2, GJB5, PKIG, ADA, PSMG4, RTRAF, PSMB7, VEPH1, PKDREJ, PLXNA4, PRKN, TENM2, RAB40A, NDUFB9, SPATA31H1, SUMF1, BMP8A, KIAA1549L

Decreased expression (40):
- C12orf60 (chromosome 12 open reading frame 60)
- CCDC152 (coiled-coil domain containing 152)
- COL6A2 (collagen type VI alpha 2 chain)
- ZFP36L2 (ZFP36 like 2 zinc finger CCCH-type)
- DLX1 (distal-less homeobox 1)
- H1-0 (H1.0 linker histone)
- LTO1 (LTO1 maturation factor of ABCE1)
- MOCS1 (molybdenum cofactor synthesis 1)
- ISLR2 (immunoglobulin superfamily containing leucine rich repeat 2)
- LRBA (LPS responsive beige-like anchor protein)
- COL6A3 (collagen type VI alpha 3 chain)
- NOC2L (NOC2 like nucleolar associated transcriptional repressor)
- LMO2 (LIM domain only 2)
- CRABP1 (cellular retinoic acid binding protein 1)
- LYST (lysosomal trafficking regulator)
- MOXD1 (monooxygenase DBH like 1)
- NEFM (neurofilament medium chain)
- PRRX1 (paired related homeobox 1)
- TGFBI (transforming growth factor beta induced)
- FANCL (FA complementation group L)
- INF2 (inverted formin 2)
- COL6A1 (collagen type VI alpha 1 chain)
- PRICKLE3 (prickle planar cell polarity protein 3)
- C1QL4 (complement C1q like 4)
- MAPK7 (mitogen-activated protein kinase 7)
- IL17RD (interleukin 17 receptor D)
- COL2A1 (collagen type II alpha 1 chain)
- STRA6 (signaling receptor and transporter of retinol STRA6)
- SPAG8 (sperm associated antigen 8)
- TBX2 (T-box transcription factor 2)
- SCUBE1 (signal peptide, CUB domain and EGF like domain containing 1)
- FZD1 (frizzled class receptor 1)
- PDE6B (phosphodiesterase 6B)
- LOC338667
- SLC19A1 (solute carrier family 19 member 1)
- NREP (neuronal regeneration related protein)
- CCND1 (cyclin D1)
- PIN4 (peptidylprolyl cis/trans isomerase, NIMA-interacting 4)
- CDH11 (cadherin 11)
- CYP19A1 (cytochrome P450 family 19 subfamily A member 1)
